Organism: Homo sapiens
Source: Harmonizome dataset LINCS L1000 CMAP Signatures of Differentially Expressed Genes for Small Molecules
Set type: small molecule perturbation
Association: gene-small molecule associations by differential expression of gene following small molecule perturbation
Measurement: gene expression by L1000 assay

Increased expression (36):
HERC6, PON3, AMIGO2, F12, STAM, PSAP, LYPD3, TCN1, MAFF, WASHC4, ITGA6, AKR1B10, NR1H2, UCHL1, MAP1B, MAOA, CEACAM6, TIPARP, CD9, 1060P11.3, AZGP1, GCLC, HOPX, PDZK1IP1, FXYD3,
IKBKE, PIR, SCGB2A2, PLIN2, CEACAM1, BLVRB, ME1, ASPH, RAP1GAP, GLRX, TNFRSF21

Decreased expression (64):
AGR2, ARL6IP1, AURKA, AURKB, AUTS2, BIRC5, BRCA1, BUB1, CCNA2, CCNF, CD24, CDC42, CDC7, CDK1, CENPA, CIT, CRISPLD2, CX3CR1, DCK, DLGAP5, DTL, ELN, EPHA3, FGFR3, FLRT2,
FOS, GINS1, GINS2, HES1, ID1, IGF1, IGFBP4, IGFBP7, ITGB1BP1, JCHAIN, KIF11, KIF18B, KIF2C, LUM, MARCKS, MCM4, MYH10, NGRN, NUSAP1, PCDH9, PLK1, PTGS2, PXMP2, RFC2, RFC5,
SGCB, SPON1, SUV39H1, TACC3, TGFBR2, TIMELESS, TIMM17B, TMEM97, TMPO, TMT1A, TOP2A, TP53, TPX2, WIF1

Gene list: BRD-K31238592_Devazepide_HCC515_24.0_h_10.0_um
